AB-15-FB25_0.1uM
Homo sapiens, Harmonizome dataset NIBR DRUG-seq U2OS MoA Box Gene Expression Profiles

Dose=0.1uM, Labetalol, beta-Adrenoceptor Antagonists;alpha-Adrenoceptor Antagonists targeting ADRA1B, ADRA1A, ADRB1 (Novartis, 3869)

Link: https://pubchem.ncbi.nlm.nih.gov/compound/3869
Set type: drug perturbation
Association: gene-drug perturbation associations by differential expression of gene following drug perturbation
Measurement: gene expression by RNA-seq

Increased expression (7):
TRMT112 PSMD12 PPDPF APRT S100A2 BLOC1S1 RPL13A
